Organism: Homo sapiens
Source: Harmonizome dataset Carcinogenome Chemical Perturbation Carcinogenicity Signatures
Set type: small molecule perturbation
Association: gene-small molecule perturbation associations by differential expression of gene following small molecule perturbation
Measurement: gene expression by L1000 assay

Increased expression (9):
MAP7 HBA1 APBB2 AGR2 ADAT1 TPM4 SLN SYNGAP1 ACYP1

Decreased expression (11):
GOLT1B, TXNDC9, HAT1, XPNPEP1, TM9SF2, IARS2, OXA1L, RECQL, GDF15, STARD7, SAP130

Gene list: CRCGN015_MCF10A.WT.HP_24H:N19
DMSO perturbation at 24 h in MCF10A.WT.HP (Carcinogenome)
